Organism: Homo sapiens
Source: Harmonizome dataset NIBR DRUG-seq U2OS MoA Box Gene Expression Profiles
Set type: drug perturbation
Association: gene-drug perturbation associations by differential expression of gene following drug perturbation
Measurement: gene expression by RNA-seq

Increased expression (18):
TIMM8B NME1-NME2 VIM UQCR10 RPL28 UBC EIF3H SRP14 RPS11 MEA1 UBA52 NDUFA11 FAU MCM4 RPS9 ADSL TIMP1 LGALS1

Decreased expression (3):
IFFO2, WSB1, AP5S1

Gene set: BD-18-FM58_0.01uM
Dose=0.01uM, Auy954, S1PR1 agonist;Lysophospholipid edg1 (S1P1) Receptor Agonists targeting S1PR1 (Novartis, 11259583)
Link: https://pubchem.ncbi.nlm.nih.gov/compound/11259583
